Organism: Homo sapiens
Source: Enrichr library Table Mining of CRISPR Studies
Set type: hits from tables of published CRISPR screens

Genes (15):
ARID2, BCOR, CDH1, CHD7, CREBBP, KDM1A, KDM3A, KDM4C, KDM5A, KDM5B, KDM7A, LDB1, NAA10, NCOR2, ZMYM3

Gene list: Epigenetic mutations regulator medulloblastoma marks, PMC5807456 (Table2)
Study: PMC5807456
